# LJP005 PC3 24H-PD-0325901-0.12

Organism: Homo sapiens
Source: Enrichr library LINCS L1000 Chem Pert
Set type: genes differentially expressed after treatment with a drug or compound
Resource: https://clue.io/

Up-regulated or higher (36):
PTP4A1 ADAMTS1 MBP SERPINB2 LYN TJP2 DSP GATA3 PLPP3 GRIA2 HOPX SFN AHNAK2 GZMB RNASE1 RAB27A MAF ENPP2 HMOX1 NAV3 EPB41L3 AQP3 KRT17 PEG3 FEZ1
CDKN2A IGF1 CCL4 ERBB3 MET MFAP5 LGALS3 NFATC3 HBB VSNL1 CX3CR1

Down-regulated or lower (27):
CD44, NPTX2, PCP4, HSPH1, ACAT2, IKZF1, PLEKHM1, FAM13A, FNBP1L, ADGRG2, IL7R, PHLDA1, ATP2A3, ATP1A1, ARNT2, MT1X, CRYBG1, CEMIP, IGHM, KIF14, CXCR4, GALNT6, BAG3, LEF1, CD40,
COL9A2, NR2F6
